GSE130246 1 V 0 ENZALUTAMIDE HUMAN
Homo sapiens, Enrichr library RummaGEO DrugPerturbations 2025

Study: GSE130246
Set type: genes differentially expressed after treatment with a drug or compound
Resource: https://rummageo.com/

Up-regulated or higher (1364):
AADAT, ABCB5, ABCC1, ABCC4, ABCE1, ABHD2, ABITRAM, ACADM, ACADSB, ACLY, ACSL3, ACTL6A, ACTMAP, ACTR1A, ACTR3, ACVRL1, ADAM7, ADAM9, ADAMTS1, ADAMTSL3, ADGRL2, ADH1C, ADM2, ADRB2, ADSS2,
AFF3, AGPAT5, AHSA1, AIFM1, AK2, AK4, AK8, AKAP1, AKAP12, AKR1D1, ALDH18A1, ALDH1A3, ALDH1B1, ALDH3B2, ALG9, ALKBH2, ALKBH8, ANAPC1, ANKEF1, ANKFN1, ANKH, ANKRD29, ANLN, ANP32A, ANP32B,
AP1AR, AP1S1, AP2S1, API5, APIP, APLN, APMAP, APOD, APP, ARF1, ARF4, ARFGEF3, ARHGAP26, ARHGEF26, ARIH2, ARL2, ARSG, ASAH1, ASDURF, ASF1B, ASL, ASNS, ASPH, ASRGL1, ATAD2,
ATMIN, ATP1A4, ATP1B3, ATP5F1C, ATP5MC1, ATP5MC2, ATP5PF, ATP5PO, ATP6V1E2, AUP1, AZGP1, B4GALT1, BCAR3, BCCIP, BEND4, BHLHA15, BHLHE40, BHLHE41, BICD2, BLMH, BLTP3A, BLVRB, BMP5, BMPR1B, BMS1,
BNIP2, BOP1, BPNT1, BRD7, BRIP1, BRIX1, BTN3A3, BUD31, BZW2, C17orf58, C1orf116, C1QBP, C2orf72, C6orf120, C8orf33, C9orf152, C9orf78, CA8, CAB39L, CACYBP, CADM1, CADM2, CADPS2, CALU, CAMKK2,
CANT1, CAP1, CAPN5, CARS1, CBFB, CCDC112, CCDC124, CCDC141, CCDC25, CCDC86, CCDC90B, CCNH, CCP110, CCT3, CCT5, CCT8, CD99, CDC123, CDC14A, CDC23, CDC25A, CDC42EP3, CDC42SE1, CDC45, CDC6,
CDC73, CDCA4, CDH26, CDK1, CDK6, CDKN3, CDR2, CDV3, CDYL2, CEBPZOS, CENPH, CENPN, CENPX, CEP20, CEP290, CHCHD10, CHCHD4, CHD7, CHEK1, CHEK2, CHMP4C, CHORDC1, CHRNA2, CIP2A, CISD1,
CKAP4, CKMT1A, CLINT1, CLN6, CLNS1A, CMBL, CMC2, CMSS1, CMTM7, CNDP2, CNKSR2, CNOT7, CNPY3, CNTNAP2, COA4, COASY, COLGALT1, COMMD3-BMI1, COMMD8, COPG1, COPS3, COPZ1, COQ8A, CORO1B, CORO2A,
COX5A, CPSF7, CREB3L2, CREB3L4, CRIM1, CRISP3, CRKL, CRLF3, CRYBG1, CS, CSGALNACT1, CSNK1A1, CSNK1G3, CSTF2, CTDNEP1, CTNNBL1, CTPS1, CUEDC2, CUL4A, CWF19L2, CXADR, CXCL13, CYB5A, CYB5B, CYP11A1,
CYRIB, CYTH1, DAPL1, DBF4, DBI, DCAF4, DCAF6, DCLRE1B, DCTN6, DCUN1D5, DDIAS, DDTL, DDX10, DDX27, DDX49, DDX54, DDX56, DEGS1, DENND1A, DEPDC1, DESI2, DFFB, DGKZ, DHCR24, DHCR7,
DHODH, DHRS2, DHX33, DIAPH1, DIPK2A, DKC1, DLAT, DLGAP3, DMAP1, DNAAF5, DNAJA3, DNAJC1, DNAJC10, DNAJC11, DNAJC12, DNAJC5, DNAJC8, DNM1L, DNTTIP2, DOCK11, DOCK8, DPAGT1, DPH2, DPH5, DPYD,
DPYSL3, DRAM1, DSCC1, DSG2, DUSP4, DYM, E2F1, EBNA1BP2, ECSIT, EDA, EEF1E1, EFCAB12, EFNA5, EGFR, EHF, EI24, EIF2A, EIF2AK4, EIF2B1, EIF2B2, EIF2S1, EIF2S2, EIF2S3, EIF3B, EIF3D,
EIF3I, EIF3J, EIF3K, EIF3M, EIF4A1, EIF4B, EIF4E, EIF4EBP1, EIF5AL1, EIF5B, ELK4, ELL2, ELMO2, ELOC, ELOF1, ELOVL4, ELOVL5, ELOVL7, ELP5, EMC7, EME1, EML1, EMP2, ENDOD1, ENO1,
ENOPH1, ENTPD5, ENTR1, EPDR1, EPHA6, EPRS1, EPS15, ERCC6L, ERGIC1, ERGIC2, ERH, ERI1, ERO1A, ESF1, ESRP2, ETS1, ETV1, EXOSC2, EXOSC5, EXOSC8, EXTL2, EZH2, F13A1, F2RL1, F5,
FAM107B, FAM111B, FAM174B, FAM177A1, FAM3C, FANCD2, FARSB, FBL, FBXO25, FBXO38, FBXW2, FCF1, FDFT1, FDPS, FECH, FEN1, FERMT1, FGFR2, FHDC1, FKBP1A, FKBP2, FKBP3, FKBP5, FMNL2, FNDC3B,
FNIP2, FOXO1, FOXP1, FOXRED2, FRAT2, FRK, FRY, FTSJ1, FURIN, FXYD3, FYRD1, FZD4, FZD5, G3BP2, G6PC3, GALNT12, GALNT15, GALP, GARS1, GART, GBE1, GCFC2, GCLM, GCNT1, GCSH,
GFM1, GGCT, GHITM, GINS1, GINS4, GK5, GLIPR2, GLMP, GLRX2, GLYATL1, GMDS, GMNN, GNAI1, GNAQ, GNB4, GNL3, GNPNAT1, GOLM1, GOLT1A, GPC6, GPD1L, GPR158, GPT2, GPX8, GREB1,
GRHL2, GRID1, GRK2, GRPEL1, GRPEL2, GSPT1, GSR, GSTA1, GTF2H3, GTF3A, GTPBP4, GUCD1, GUCY1A1, GUCY1A2, GYG1, H1-0, H1-2, H2BC12, H3-3B, HAT1, HAUS1, HAX1, HDGF, HEBP2, HERC3,
HERC5, HERC6, HERPUD1, HES6, HGD, HINT1, HLF, HMGB1, HMGB2, HMGCS1, HMGN1, HMGN4, HMGXB3, HNRNPA3, HNRNPAB, HNRNPC, HNRNPD, HNRNPF, HOMER1, HOMER2, HOOK2, HPGD, HRAS, HRNR, HSD17B10,
HSPA13, HSPA9, HSPBP1, HSPD1, HSPE1, IARS1, IARS2, IDH1, IDH3A, IFRD2, IGF1R, IGFBP2, IL1R1, IL6R, ILF2, IMPACT, IMPDH1, INAVA, INCENP, INPP4B, INSIG1, INTS10, IPO5, IPO7, IQCB1,
IQGAP2, IRS1, ISCA1, ISOC1, ISOC2, ITGA6, IVNS1ABP, JPH1, JPT2, JTB, KANSL1L, KARS1, KCND2, KCNMA1, KCNN2, KCTD9, KDELR2, KDM1A, KIAA0040, KIF15, KIF22, KLF15, KLF3, KLF4, KLF5,
KLHL29, KLK2, KLK4, KLKB1, KRT18, KRT19, KRT6C, KRTCAP2, KTN1, L3MBTL3, LAD1, LAMA1, LAMC1, LARS1, LAS1L, LBR, LDHA, LDHB, LDLR, LDLRAD3, LENG9, LEO1, LIFR, LIMCH1, LMNB1,
LMNB2, LONP1, LONRF1, LOX, LOXL1, LPAR3, LRATD2, LRCH1, LRIG1, LRP8, LRPPRC, LRRC59, LSM1, LSM14A, LSM2, LSM3, LTF, LY6E, LYPLA1, LYPLAL1, LYRM4, MACROH2A1, MAD2L1, MAF, MAK16,
MALL, MALT1, MANF, MANSC1, MAOA, MAP3K4, MAP3K5, MAP4K5, MAP7, MAP9, MAPK6, MARS1, MAZ, MBNL1, MBOAT2, MCCC2, MCFD2, MCM10, MCM4, MCM5, MCM7, MCM8, MCMBP, MCPH1, MCTP2,
MDC1, MELK, MESD, MEST, METAP1, METTL16, METTL21A, METTL5, METTL8, METTL9, MFHAS1, MFN1, MICALL1, MIPEP, MIS18BP1, MIURF, MLH1, MLLT3, MLST8, MMAA, MMACHC, MMP1, MMP7, MMS22L, MOCOS,
MOGAT2, MON1B, MORC2, MORF4L2, MPC2, MPHOSPH10, MPHOSPH9, MPP2, MPZL1, MRPL11, MRPL17, MRPL20, MRPL24, MRPL40, MRPL42, MRPL50, MRPL51, MRPS11, MRPS15, MRPS17, MRPS18A, MRPS18B, MRPS22, MRPS23, MRPS24,
MRPS27, MRPS31, MRPS33, MRPS34, MRPS35, MSH2, MT1X, MT2A, MTAP, MTARC1, MTDH, MTFP1, MTHFD1, MTHFD1L, MTHFD2, MTIF2, MTMR12, MTMR2, MTMR9, MTOR, MTR, MUSK, MYBL2, MYC, MYDGF,
MYO19, MYO1B, MYO1E, MYO5C, MYO6, NAA10, NAA20, NACA, NAF1, NAMPT, NANS, NARS2, NASP, NAT10, NCAPD3, NCAPG, NCLN, NDFIP2, NDN, NDUFAF2, NDUFB10, NDUFC1, NDUFS2, NDUFS4, NELFE,
NFKBIA, NGLY1, NHERF2, NHP2, NIBAN1, NIN, NIP7, NKX3-1, NLE1, NMD3, NME1, NME2, NMU, NNMT, NOA1, NOB1, NOC2L, NOL6, NOLC1, NOP14, NOP56, NOP58, NOX5, NPC1, NPM1,
NPM3, NPR2, NPRL3, NR2F2, NRXN3, NSA2, NSD2, NSMAF, NSUN2, NT5DC2, NT5DC3, NTAQ1, NTMT1, NTPCR, NUBP2, NUDT16, NUDT8, NUDT9, NUF2, NUP133, NUP153, NUP155, NUP35, NUP50, NUP58,
NUPR1, NUSAP1, NXPE3, OGFOD1, OLA1, OR5B12, OR5B2, ORC5, ORC6, OSBPL8, OTUD4, OTUD6B, OTULIN, OTULINL, OVGP1, OXA1L, OXCT1, P2RY1, P4HB, PA2G4, PABPC1, PABPC4, PAICS, PAK1IP1, PALS2,
PARL, PARP1, PARP2, PAXIP1, PBDC1, PCBP1, PCDH17, PCDH20, PCDH7, PCDHB16, PCK2, PCNA, PCNX2, PCYT2, PDAP1, PDCD4, PDCL3, PDE3A, PDE3B, PDE9A, PDIA4, PDIA5, PDIA6, PDLIM5, PDP2,
PDPK1, PDXP, PDZRN3, PERP, PES1, PEX10, PEX26, PFAS, PFDN2, PFKFB3, PGAM5, PGC, PGK1, PGLYRP2, PHAF1, PHB1, PHB2, PHF14, PHGDH, PHTF2, PIAS1, PIGS, PIGU, PIGW, PIK3AP1,
PITRM1, PKMYT1, PLAA, PLCB1, PLCXD3, PLEKHA5, PLIN4, PLK1, PLPP1, PLPP6, PMEPA1, PNKD, PNLIP, PNLIPRP3, PNMA1, PNPT1, PODXL, PODXL2, POFUT1, POLD2, POLE3, POLE4, POLR1F, POLR2H, POLR2M,
POLR3B, POLR3E, POLR3G, POLR3K, POTEF, PPARGC1B, PPFIBP1, PPFIBP2, PPIB, PPIF, PPIH, PPIL1, PPM1A, PPM1F, PPM1G, PPM1H, PPP1CB, PPP1R14B, PPP1R15B, PPT1, PPTC7, PPY, PRAG1, PRDM4, PRDX4,
PRDX5, PRELID1, PRELID3B, PRIM1, PRIM2, PRKAR2A, PRKCH, PRMT5, PRMT6, PRPF19, PRPF38B, PRPS1L1, PRRC1, PSAT1, PSD3, PSMA5, PSMA6, PSMB3, PSMB6, PSMB7, PSMC2, PSMC3, PSMD11, PSMD13, PSMD3,
PSMD7, PSMD8, PSMG1, PTCRA, PTDSS1, PTGFR, PTMA, PTPN11, PTPN18, PTPN21, PTPRJ, PTPRM, PTRH2, PUS1, PUS3, PVR, PWP1, PXDN, PYCR1, PYCR3, PYDC1, PYGL, RAB12, RAB3B, RAB3D,
RABEP1, RAD18, RAD23A, RAD51AP1, RAD54L2, RAI1, RAN, RANBP1, RANGAP1, RARB, RASD1, RASSF3, RBBP4, RBBP8, RBIS, RBL1, RBM12, RBM15B, RBM24, RBM28, RBX1, RCAN1, RCC1, RCC2, RCN1,
REPS1, RFC4, RFC5, RFK, RHNO1, RHOBTB3, RHOU, RIPOR2, RNASEH2A, RND3, RNF152, RNF41, RPF2, RPL10A, RPL14, RPL17-C18orf32, RPL19, RPL23, RPL26, RPL27A, RPL32, RPL35, RPL36, RPL36AL, RPL38,
RPL6, RPL7L1, RPN1, RPN2, RPP30, RPS16, RPS17, RPS6, RPS6KA3, RPS6KA4, RPS6KB1, RPS6KC1, RPS7, RPS9, RRM2, RRP15, RRP1B, RRP7A, RSL1D1, RSL24D1, RTCA, RTF1, RTRAF, RUNX1, RUNX2,
RUVBL1, RUVBL2, S100A11, S100P, SACS, SAMM50, SAP30, SAPCD2, SARAF, SARS1, SASH1, SASS6, SCAP, SCARB1, SCD, SCGB1D1, SCGB2A1, SCLY, SCML2, SDCBP, SDHB, SDR9C7, SEC11A, SEC11C, SEC13,
SEC24D, SEC61B, SEC61G, SEC63, SEH1L, SEL1L3, SELENOK, SELENOP, SEM1, SENP1, SENP3, SERBP1, SETD3, SF3A1, SF3A3, SFTPA2, SFXN2, SH3D19, SHCBP1, SHLD2, SHMT2, SHROOM3, SIAH2, SIGMAR1, SINHCAF,
SIPA1L2, SKA1, SLAIN2, SLBP, SLC16A14, SLC16A6, SLC19A2, SLC1A5, SLC20A1, SLC25A12, SLC25A15, SLC25A21, SLC25A37, SLC25A5, SLC29A2, SLC2A3, SLC30A7, SLC31A1, SLC35B1, SLC35B4, SLC35D4, SLC35F2, SLC35G1, SLC36A1, SLC38A1,
SLC38A2, SLC38A4, SLC39A1, SLC39A14, SLC39A3, SLC39A6, SLC39A7, SLC41A1, SLC43A1, SLC45A3, SLC4A7, SLC71A2, SLC7A1, SLC7A11, SLC9A2, SLIRP, SLITRK6, SMAP2, SMARCA5, SMARCD2, SMC3, SMCO4, SMG5, SMG8, SMIM13,
SMYD2, SMYD5, SNAI2, SND1, SNRNP40, SNRPA, SNRPA1, SNRPD2, SNRPF, SNRPG, SNU13, SNW1, SOAT1, SORBS2, SORD, SOSTDC1, SPARC, SPATA13, SPC25, SPCS2, SPCS3, SPDEF, SPECC1L, SPOCK1, SPRY1,
SPTSSA, SQLE, SREBF2, SRMS, SRP68, SRPRB, SRRD, SSR1, SSR2, SSR3, SSRP1, SSU72, ST13, ST6GALNAC1, STARD3NL, STK17B, STK39, STK4, STOML2, STT3A, STX2, STXBP4, SUDS3, SUPV3L1, SURF4,
SYNCRIP, SYNGR2, TAB3, TAC4, TACC3, TAF4B, TAF5L, TAF9, TAFA4, TAGLN2, TALDO1, TAOK3, TARS2, TBC1D1, TBC1D16, TBC1D30, TBL1X, TBX15, TCOF1, TCTN3, TDG, TDP1, TEAD4, TENM1, TES,
TEX2, TEX261, TFB2M, TFPI, TGFBR2, THOC7, THRB, TIFA, TIMCC, TIMELESS, TIMM10, TIMM21, TIMM23, TIMM50, TIMMDC1, TJP1, TKT, TLCD3A, TLE1, TMCC3, TMED10, TMED2, TMED9, TMEFF2, TMEM100,
TMEM109, TMEM120B, TMEM123, TMEM164, TMEM201, TMEM214, TMEM268, TMEM33, TMEM47, TMEM64, TMEM69, TMEM79, TMEM87B, TMEM97, TMPO, TMPRSS11E, TMPRSS2, TMTC2, TMX1, TMX4, TNFAIP8, TNFRSF10B, TNFRSF19, TNS3, TOMM22,
TOMM34, TOMM5, TOMM6, TOMM70, TOP3A, TOPBP1, TOX4, TPD52, TPM1, TRAF1, TRAP1, TRIB3, TRIM14, TRIM2, TRIM36, TRIM37, TRIP13, TRIT1, TRMT112, TRPM8, TRUB1, TSC22D1, TSEN15, TSFM, TSKU,
TSLIG3A, TSPAN13, TSR1, TTK, TTLL12, TUBA3D, TUBG1, TUFM, TUSC3, TUT7, TWIST1, TXLNG, TXNDC12, TXNDC5, TXNL1, TXNL4A, TXNRD1, U2AF1, UAP1, UBA2, UBE2D1, UBE2E1, UBE2E2, UBE2G1, UBE2G2,
UBE2I, UBE2J1, UBE2L3, UBE2M, UCHL3, UCHL5, UCK2, UFC1, UGT2B11, UGT2B28, UGT8, UNG, UQCR10, UQCRB, UQCRC2, USP14, USP32, USP7, UTP11, UTP15, UTP18, UTP25, UTP3, UTP4, UTP6,
UXT, VARS1, VASH2, VDAC1, VIM, VKORC1L1, VMA21, VMP1, VPS26B, VPS37B, VPS72, VRK1, WARS1, WASF2, WBP11, WDHD1, WDR36, WDR43, WDR55, WDR74, WIPI1, WNT7B, WRN, WSB2, WWC1,
WWTR1, XAGE1A, XBP1, XKR5, XPNPEP1, XPOT, XRCC2, XRCC6, YARS1, YARS2, YBX3, YES1, YOD1, YWHAH, YY1, ZBED4, ZBTB10, ZBTB16, ZBTB24, ZBTB39, ZC3H15, ZDHHC5, ZDHHC9, ZFAND1, ZMAT2,
ZNF143, ZNF239, ZNF274, ZNF385B, ZNF485, ZNF502, ZNF511, ZNF587B, ZNF614, ZNF697, ZNF850, ZNG1A, ZPR1, ZW10

Down-regulated or lower (801):
CHD6, IRF5, EEPD1, ZFHX4, RALB, SYT4, MXD4, MYRIP, ZIC2, SLC30A4, WLS, PGPEP1, PRKCSH, SNAP47, FBXL7, INHBB, MCF2L, SELENBP1, CDC42EP4, CDH24, PSME2, SLC22A17, TBCD, SYNE3, PBX1,
CSRNP2, TRIM25, NINL, LRP10, HOMER3, EDN2, HMGCS2, MYSM1, IFI6, HIVEP2, PTK6, PPFIA2, ADGRG6, RALGPS1, PLPPR1, HIBADH, ERBB2, NUTM2G, ST3GAL3, PDZD4, SRSF11, ACTN4, HSPG2, CNGA1, NRG3,
RBM5, MYH14, RNF19A, ANXA6, SPATA6, ELFN2, FAM193A, ZMAT1, NOVA1, HOXC13, RAB5B, STEAP2, KDM4A, IQSEC2, GPC1, GTF2H2, AGO4, NAA40, WDTC1, DYNLL1, SLC9D1, NEDD9, USP54, RCAN3, PGR,
ZBTB4, HOXB13, ABCA2, SCAI, SRCIN1, SLC26A11, CMIP, PLP2, SLC38A9, RRAGB, NCDN, PIEZO1, CLIC1, GOLGA6L9, NRP1, EFNA3, ELF3, GBA2, TMEM144, HTRA1, TRPS1, GPER1, NCOA3, MAPT, P4HTM,
CLSTN3, GNAS, SUSD2, LRRC14, RHOB, NCAM2, RIMS4, CPE, FIZ1, ABCG4, HSDL2, MAST4, SHC2, TIMP2, FNBP1, OGA, SMOC2, DENND1B, EPAS1, NFAT5, STAP2, ATG2B, MTHFR, SPECC1, PIK3R3,
TPPP, OGDH, ACSS3, PTK7, CCDC9B, OPTN, SPTLC3, HECTD2, FRAS1, TAPBP, ZFHX3, SIK2, EGLN3, SVIP, SLC41A2, TAS2R50, TMEM59L, PLPPR2, ALDH2, GPR137B, IL1B, ZIM3, NEURL1B, ATF5, ZNF652,
FAM120B, FBXO2, ARHGAP27, ATP2B1, CBFA2T2, PXDN, MYNN, TOP6BL, ATP11A, GCLC, PFKL, ABCC5, SUSD4, LUC7L3, ZMIZ2, ZNHIT3, AFDN, CYSTM1, APLP1, SIGIRR, NIBAN2, ARID1B, DDC, COL18A1, ENC1,
EEIG2, ADGRB2, SESN1, CXXC5, GNB1, GASK1B, DDAH2, COL6A2, MAN2B1, UGT2B15, ACOX1, TMEM8B, ZMYND10, BARD1, ZNF780A, ZNF250, SNTB2, LRATD1, SLC22A3, NMNAT2, KDM5B, ABCA1, RTN1, IL1RN, METAP1,
SPINT2, DNAJB2, BMERB1, CACNB3, ZNF687, INTS8, NPTXR, AIDA, LONRF2, SLC44A3, GNG7, CREBZF, SLC35F6, TLR3, CCNL1, PLEKHA2, RTN4RL1, CNTN2, SCNN1A, FOLH1, SORL1, PLEKHG5, GPT, KDM6A, ACSF2,
RIC3, ITPRID2, MRTFB, OTUD5, PCDH11X, CEP70, EPB41L4A, GBP4, AMOT, AGPAT1, SKAP2, GGT7, CPEB4, NHLRC4, FAM171A2, EPC1, CALD1, PKIB, CERK, FLOT2, CYREN, AGA, TIAM2, NIPAL1, GRB10,
RUNDC3A, DCAKD, EIF1B, COL5A2, CLIP2, POGZ, BCHE, IDH2, PDE10A, CLSTN1, CPNE3, ABR, ITGB4, MYH10, PTBP2, ZFHX2, PEBP4, SLC9A1, HLA-C, RNF115, HLA-DRA, MMP24OS, MEF2A, SLC12A2, PLCH1,
PIGZ, TNK1, YLPM1, FAM111A, MAPRE2, CTSF, TBC1D9B, CD59, RBMX, DNMT3A, ARHGAP35, UVSSA, EPHB2, NOL4L, DPYSL5, SLC6A19, ARHGAP29, SRGAP2, VPS13B, ACO1, VGLL4, TMEM127, TSPAN3, XXYLT1, SACK1G,
CRIP2, JAK2, GPR137C, AREG, CEP126, HSD3B7, MYLK, HADH, GDI1, REEP1, TLE3, CYB561, PCBP4, TK2, PDLIM2, SSBP2, CFAP410, PRSS16, RXRB, TNFRSF12A, EGFL7, HFE, MARK2, STXBP5L, TRIB1,
ITGA3, GOLPH3L, DCAF5, ENPP5, AGO3, OCLN, MAJIN, COL12A1, EPM2AIP1, FKBP9, PCGF2, SESN3, PITX1, HDAC6, CAPRIN2, CAPZA2, MMP23B, EEIG1, COBL, GRN, TNFRSF10D, SMARCD3, NPTN, KCNH3, TARS3,
KCNQ1, BRPF3, TMEM132A, BEX3, ARNT2, ENO2, CWC15, ANXA9, CCDC92, HIVEP3, CYTH3, ARHGEF40, TLCD2, FUT8, CERS1, GALNT10, MYCBP2, SNX1, RXRA, MICU1, ETFB, NAPEPLD, SEPTIN6, NIPAL3, AK3,
MBD5, ARHGEF3, IRF2BPL, PATZ1, PORCN, ADCY7, EMCN, PCDHB11, DENND11, DNAAF3, KIF3C, DNAJB1, TOM1L2, MSRB2, DAPK1, DUSP16, NXN, HSPA1B, ASAP3, CACNA2D2, NBPF10, HOGA1, TMEM25, FZD9, OGT,
SRSF5, LRRC31, HS6ST2, CCDC69, LGALS8, N4BP3, SCD5, NACC2, MAPK10, ZNF629, AHNAK2, KALRN, FMNL3, PHLDB1, DENND2B, IFI35, RAP2B, TSPAN7, STK4, CD82, NCOA7, ORMDL3, CALR, ABTB2, HEXIM1,
PKP4, NOTCH3, MMP16, COLEC12, ZNF248, TMC4, PSD4, APH1B, LPCAT3, TMEM121, ACD, ANKRD52, TANC2, IL4R, PIP4K2C, LRRC8E, EEF1A2, ZNF337, RAB6B, PPP1R3E, GATA2, SYNGR1, ALDH5A1, SPTAN1, ATG3,
GLB1, DPYSL2, TNFSF15, NAP1L2, ANTXR1, RBP5, GLIS2, DMBX1, OBSCN, IGFBP3, SH3RF1, HADHB, GALNT11, GTF2H2C, TP53INP1, SUSD6, MICALL2, SEMA6A, VOPP1, IRX3, C1QL4, PCED1B, EHBP1L1, SHTN1, PMEL,
SEMA6B, CCDC83, VPS54, PROM2, MYL6, ACAD10, CADM4, TRIM45, MVP, CFAP69, SLC17A4, MFSD6, PHC1, EIF4A2, CCDC93, CAMK2B, FAM234A, LAMA5, EFNA1, MAPK8IP1, LPIN3, FLNB, SUFU, ORAI2, POLR2A,
MATCAP2, C1D, CSMD1, CALML4, TESK2, GOLGA8B, PTPRF, DNAJC5, ZNF415, FBXO9, HELZ2, SDC4, SEMA3F, B3GNT4, RFX3, NOTCH2NLC, TMEM181, KLHL1, ZBTB7B, STIM1, FBLN2, ALDH3A2, FLNA, CARNS1, VPS18,
RAB26, SLC75A1, ARGLU1, SIN3B, CTSH, WNK3, VTA1, SLC4A2, ERV3-1, SH3GLB2, PLAGL1, PCDHGB5, ST6GALNAC6, KCNIP3, WDR26, PLA2G2A, METRN, PLXNA3, CTTNBP2NL, PMS2, GALNT2, MYRF, DDR1, IFITM3, SLFN5,
APBA1, DMXL2, LAPTM4B, PRAME, PRDX5, SOWAHB, TMEM62, TAOK2, USP11, IGIP, ATP6V0A1, COL16A1, SVIL, CDK8, UNC119, TUBB4A, PLCB4, KCTD1, CCL3L1, MMP12, KCTD11, ERBIN, CCDC159, PINK1, CAMK2N1,
CREBRF, SAP30L, CUX1, KANSL3, TGFA, LTBP1, TMEM38B, TLCD5, BCOR, PRSS8, GTF2IRD1, FIGNL1, GNAI2, EVI5L, BTG1, GAS6, ENTREP2, HPS1, SSBP3, CPNE2, GPC3, AKT1, TLE2, HECTD4, LLGL2,
C1R, ZSCAN30, ZMYND15, CD2BP2, ITM2C, TOLLIP, WDR6, STAC, COLEC11, IL17RD, BICD1, PHF12, LUZP2, NUCB2, TUBGCP6, RIMS1, RHOV, PLGRKT, CHST2, CELSR1, ASB1, ASAP2, CCDC14, CAPN1, GALK1,
SDC2, ERAP1, KMT2C, LRP12, GSTM3, AIG1, TRAF4, KLF9, ZNF83, ZNF462, SLC16A2, ARHGEF17, CAMK1D, EPPK1, RGS12, CA13, TTC14, NUMA1, TXNIP, SHARPIN, PRKD1, TPD52L1, ZBTB47, BCAM, KIAA0513,
DOP1B, MOB3C, TLL1, ADRA2C, CBLN2, CD63, NIPSNAP3A, C1QTNF6, SREK1, RHOC, TSHZ3, RAB11FIP3, STOX1, LNX2, DMTN, EFCAB11, ZNF280D, GPR137, SIAE, EIF4E3, ABHD18, ACP3, IFNGR2, MARVELD2, SMG6,
TM7SF2, SNRK, GPR63, EFR3B, SELENOW, GNG13, PTEN, DENND6B, PIP4K2B, PATJ, UGT2B17, CELSR2, TENM2, PBXIP1, NFIX, TSTD1, GARNL3, CDC42BPB, SDC1, ZDHHC14, NHSL3, ZKSCAN1, TMEM45A, SPATA20, SCAPER,
ANKRD44, LSM11, NATD1, OPRK1, PHYH, ADGRL1, TMEM184B, PNISR, ABCG1, PPARD, PLEKHD1, LRRN1, ALCAM, ICA1L, TSPAN9, SEPTIN3, PCYOX1, PFDN5, ZNF251, ARHGEF10L, PLEKHB1, HOXC9, AMACR, PCDHGA8, PITPNM1,
RPAP2, MSI2, NLRX1, LMNB2, TET2, SLC43A2, RETREG1, CREBBP, GRAMD4, MYEF2, NBPF8, TAPT1, SLITRK3, PIK3IP1, ECH1, ACKR3, ENTPD2, BTN2A2, MCC, ZNF154, GNG4, EPHB3, TMEM229B, KIF1A, MYO18A,
DEGS2, LASP1, PDCD6, SIDT2, STK24, RAI2, CMTM3, FTO, SFTPA2, SGMS1, NECTIN4, RDH11, PKN3, SOX8, ANKRD13A, CRAT, HNF1B, GYG2, SHANK2, SLC4A3, ITPK1, TRERF1, BOK, FARP1, ZNF84,
PRKAR1B, CLU, UBP1, SLC12A7, SECTM1, CYP7A1, ASS1, ATP1B1, TULP4, RSRP1, LIN7A, PSME1, ABCB11, ADAMTSL4, MANEA, MACIR, CHD3, SLC6A20, PKMYT1, PCDH11Y, NAIP, CRTC3, GAB3, AMIGO2, PURA,
GALNT3
